Organism: Homo sapiens
Source: CM4AI KOLF21J CRISPRi Gene Perturbation Atlas, Harmonizome

Up-regulated genes (243):
RPA4, CLXN, IL17REL, CDC20B, GOLGA8K, TEKT5, RIIAD1, GABRD, CGB7, P2RX7, NAT1, ANGPTL6, RAB23, CLDN9, ENDOU, ITIH2, SFRP5, TUBA3D, HLF, GJB3, IL1RN, OR2B6, PLA2G4B, TMEM176B, DPYSL5,
TNRC18, SLC6A3, LIMD1, SAMD5, KBTBD7, TXNDC2, ATOH7, CRX, GSC, PNPLA1, MTHFS, TMEM217, DMBX1, GPRASP3, NT5DC4, TMEM88, PFN4, PHYHIPL, POTEI, TAS2R13, UBTF, SOHLH1, TGM1, TLE6, CDH10,
OR52A5, VN1R1, COX4I2, NATD1, SMIM10, HTD2, PCDHGA4, CUEDC2, ADPRHL1, ZNF621, OSTN, SPDYE2B, FGF1, ARGFX, INSC, C11orf87, OSGIN1, MS4A12, SLC32A1, FBXL22, PLB1, ODAPH, OR2G6, SPINK1, ELF4,
HAO2, ADAMTSL2, POPDC2, GSTT2, ZACN, RND3, NECAP2, DIO3, CYP2A6, SRSF11, SCG2, CLIC5, MMP16, CCDC9B, KHNYN, CHADL, P2RX3, TIPE2, CDH13, SLCO3A1, LKAAEAR1, F11, MS4A4A, S100A5, ATP13A5,
CYP4F22, TTC9B, MNX1, BAAT, MRFAP1L1, OSER1, EMP1, LANCL3, MMP13, TSGA13, STING1, CYS1, PCDHGB1, ZNF782, TIMM10B, SLIT3, SLC46A2, ADH1A, MSX2, CACNG3, SLC11A1, FAM9B, SFTPB, IL37, HRH2,
ZNF816, OGA, KRIT1, FAM151A, GSG1L2, OR4D1, LRCOL1, PSORS1C2, DNAJB13, DND1, CEACAM20, ARHGAP21, MAGEB2, PLVAP, TFPI, PARP3, TRIM17, AMN, HUWE1, DAPL1, AMD1, POLR1H, PCDHA5, IZUMO4, FSCN2,
DPPA3, SLC4A1, SLC25A40, MUC6, RFPL3, UNC45A, HPCAL4, GPR39, WDR93, SLN, PTPRH, TYW5, PEX2, ERFE, TOGARAM2, CLEC4C, CPB1, THSD1, FAM240A, ACTR3C, ENTHD1, SKOR2, ZAN, RGS8, KIAA1755,
MOBP, ASB9, H2BW1, SYTL5, C16orf78, PRL, LRG1, OR56A4, HTR2A, TRPM1, MUC5AC, ITGA11, SMIM43, AKR7A3, HEPHL1, SPAAR, TMEM100, CLN3, CISH, ZNF548, MTMR11, ZC2HC1B, LOC114841035, C22orf31, FBXW10,
ASTL, CHRNA6, DKK2, CD52, MRC1, CLEC14A, PCDHB12, SH2D6, SPATS2, MAP3K19, C10orf90, CXCL16, CSNK2A3, ABCB11, GOLGA8T, ROM1, RALGDS, GPRC5A, DUSP26, ASB11, WDR74, HTRA3, PRG2, TNFSF18, STAP1,
LCP2, PLOD2, VSIR, CSRNP1, TRIML1, CYBB, SH3TC2, UPK3A, CFAP74, LPCAT4, RGSL1, CBY2, SMIM17, FAM131A, CMTM2, GGT6, AGT, GRIN1

Silenced gene: AGGF1
